Gene list: LJP006 LNCAP 3H-alvocidib-0.37
Species: Homo sapiens
Database: Enrichr library LINCS L1000 Chem Pert
Set type: genes differentially expressed after treatment with a drug or compound
Resource: https://clue.io/

Up-regulated or higher (63):
MUC1, COL3A1, GNG10, LDOC1, COCH, ID4, LANCL1, CILP, WFDC2, CEP15, KRT8, GRB14, ALDH5A1, CCND1, SCG2, TMEM45A, CLU, GPM6A, CFB, CHST1, CD9, SERPINE2, ST6GAL1, EPCAM, ASPH,
CAPN2, CDKN2A, EIF1AY, PRKCB, ALDH3A2, NTS, COL9A3, PAPSS2, RGS10, MXRA7, PRKCZ, TIMP3, GABBR1, LTA4H, NEBL, LTBP3, MLPH, BEX1, SNAP25, CLDN10, LITAF, KRT18, SCNN1A, CHGB, MYO5C,
ALCAM, COL1A2, CD55, MMP9, KDM5D, PLOD2, CAV2, SEMA3A, PIP, PNMA2, TNC, MUC16, LMO3

Down-regulated or lower (111):
- ABL1 (ABL proto-oncogene 1, non-receptor tyrosine kinase)
- ADRB2 (adrenoceptor beta 2)
- ARID5B (AT-rich interaction domain 5B)
- ATF3 (activating transcription factor 3)
- ATF4 (activating transcription factor 4)
- AURKA (aurora kinase A)
- BAG5 (BAG cochaperone 5)
- BAMBI (BMP and activin membrane bound inhibitor)
- BTG1 (BTG anti-proliferation factor 1)
- CCNE2 (cyclin E2)
- CCNF (cyclin F)
- CCNG2 (cyclin G2)
- CDC25A (cell division cycle 25A)
- CDC42EP4 (CDC42 effector protein 4)
- CDCA4 (cell division cycle associated 4)
- CDK5R1 (cyclin dependent kinase 5 regulatory subunit 1)
- CDKN1B (cyclin dependent kinase inhibitor 1B)
- CEBPA (CCAAT enhancer binding protein alpha)
- CEBPB (CCAAT enhancer binding protein beta)
- CEBPD (CCAAT enhancer binding protein delta)
- CEBPG (CCAAT enhancer binding protein gamma)
- CHD1 (chromodomain helicase DNA binding protein 1)
- CHSY1 (chondroitin sulfate synthase 1)
- CLP1 (cleavage factor polyribonucleotide kinase subunit 1)
- CXCL14 (C-X-C motif chemokine ligand 14)
- DDIT4 (DNA damage inducible transcript 4)
- DDX28 (DEAD-box helicase 28)
- DDX3X (DEAD-box helicase 3 X-linked)
- DEPP1 (DEPP autophagy regulator 1)
- DICER1 (dicer 1, ribonuclease III)
- DKK1 (dickkopf Wnt signaling pathway inhibitor 1)
- DNAJB1 (DnaJ heat shock protein family (Hsp40) member B1)
- DUSP1 (dual specificity phosphatase 1)
- DUSP5 (dual specificity phosphatase 5)
- EIF1AX (eukaryotic translation initiation factor 1A X-linked)
- EIF5 (eukaryotic translation initiation factor 5)
- ENC1 (ectodermal-neural cortex 1)
- ETS2 (ETS proto-oncogene 2, transcription factor)
- FASTKD5 (FASTK mitochondrial RNA regulator 5)
- FBXL12 (F-box and leucine rich repeat protein 12)
- FBXO5 (F-box protein 5)
- FOXG1 (forkhead box G1)
- FZD7 (frizzled class receptor 7)
- GADD45A (growth arrest and DNA damage inducible alpha)
- GATA2 (GATA binding protein 2)
- GDF15 (growth differentiation factor 15)
- GSPT2 (G1 to S phase transition 2)
- GTF2B (general transcription factor IIB)
- HERPUD1 (homocysteine inducible ER protein with ubiquitin like domain 1)
- HES1 (hes family bHLH transcription factor 1)
- HIC2 (HIC ZBTB transcriptional repressor 2)
- HILPDA (hypoxia inducible lipid droplet associated)
- HMOX1 (heme oxygenase 1)
- ID1 (inhibitor of DNA binding 1)
- ID3 (inhibitor of DNA binding 3)
- IER2 (immediate early response 2)
- IER5 (immediate early response 5)
- IGF1R (insulin like growth factor 1 receptor)
- IMP3 (IMP U3 small nucleolar ribonucleoprotein 3)
- ISG20L2 (interferon stimulated exonuclease gene 20 like 2)
- JMJD6 (jumonji domain containing 6, arginine demethylase and lysine hydroxylase)
- JUNB (JunB proto-oncogene, AP-1 transcription factor subunit)
- KLF10 (KLF transcription factor 10)
- KLF4 (KLF transcription factor 4)
- MAFB (MAF bZIP transcription factor B)
- MAFF (MAF bZIP transcription factor F)
- MAT2A (methionine adenosyltransferase 2A)
- MCL1 (MCL1 apoptosis regulator, BCL2 family member)
- MCTP1 (multiple C2 and transmembrane domain containing 1)
- MED17 (mediator complex subunit 17)
- MYC (MYC proto-oncogene, bHLH transcription factor)
- NEDD9 (neural precursor cell expressed, developmentally down-regulated 9)
- NET1 (neuroepithelial cell transforming 1)
- NFIL3 (nuclear factor, interleukin 3 regulated)
- NFKBIA (NFKB inhibitor alpha)
- NKX3-1 (NK3 homeobox 1)
- NOP16 (NOP16 nucleolar protein)
- NR4A3 (nuclear receptor subfamily 4 group A member 3)
- NRIP1 (nuclear receptor interacting protein 1)
- NRN1 (neuritin 1)
- NXN (nucleoredoxin)
- PLAGL2 (PLAG1 like zinc finger 2)
- PMAIP1 (phorbol-12-myristate-13-acetate-induced protein 1)
- PROM1 (prominin 1)
- PTGER4 (prostaglandin E receptor 4)
- RANBP6 (RAN binding protein 6)
- RAP2B (RAP2B, member of RAS oncogene family)
- RBM15 (RNA binding motif protein 15)
- RHOB (ras homolog family member B)
- RPP38 (ribonuclease P/MRP subunit p38)
- SERPINB5 (serpin family B member 5)
- SERTAD2 (SERTA domain containing 2)
- SGK1 (serum/glucocorticoid regulated kinase 1)
- SIK1 (salt inducible kinase 1)
- SLC38A2 (solute carrier family 38 member 2)
- SMAD7 (SMAD family member 7)
- SOX4 (SRY-box transcription factor 4)
- SPINK1 (serine peptidase inhibitor Kazal type 1)
- TBX3 (T-box transcription factor 3)
- TICAM1 (TIR domain containing adaptor molecule 1)
- TIPARP (TCDD inducible poly(ADP-ribose) polymerase)
- TNPO1 (transportin 1)
- TOB1 (transducer of ERBB2, 1)
- TOB2 (transducer of ERBB2, 2)
- TXNIP (thioredoxin interacting protein)
- VEGFA (vascular endothelial growth factor A)
- WEE1 (WEE1 G2 checkpoint kinase)
- ZFAND5 (zinc finger AN1-type containing 5)
- ZFP36L2 (ZFP36 like 2 zinc finger CCCH-type)
- ZNF217 (zinc finger protein 217)
- ZNF232 (zinc finger protein 232)
